Perturbed factor: NFYB (DataSet_03_198)
Species: Homo sapiens
Database: KnockTF
Method: differential expression after knockdown or knockout of a transcription factor or cofactor; direction is not given

Most changed genes, in the source's order (500):
ALDOC, SQSTM1, MT1X, ATF5, TYMS, DONSON, FANCI, PAQR4, MCM4, ATAD2, MAST2, MCM5, RPLP2, MCM10, ABCA1, ZNF679, TMEM106C, GET1, RPL39L, BUB1B, PM20D2, LGALS1, GNPDA1, MYB, HELLS,
GMNN, CCDC88C, HMGCS1, HSPA1B, NARF, SNORD74, TNIP1, LOC100129034, KRTCAP2, MCM3, PKHD1L1, GLS, UBE2T, CENPM, VRK1, TRMT6, TK1, AIMP2, NAT10, FH, ACD, E2F2, ASB2, ANKRD37, H4C3,
TUBA4A, GGH, CTNNAL1, SRF, CCNE2, LOC729176, PRIM1, POLE2, MED28, BRI3, APOD, SLC9A1, DDIT3, IFI30, MTCP1, NUBP2, MNS1, FKBP3, FUNDC1, MT1A, MCM2, WNT10A, MND1, DCP2, E2F3,
NXF1, EAF2, SNORA7A, VPS29, SUV39H1, TOR3A, GAS6-DT, POLA2, APOO, POLR2J2, LOC440563, PROK1, SNHG9, ETAA1, RBPMS2, ZNF263, LPCAT3, HLA-DMA, MAGEF1, PIM2, STAG3, DHRS2, GINS2, NCAPG, OVGP1,
TRIP13, SNHG1, SART3, PFKFB4, RABGAP1, RFC4, RRM1, DYNLT2B, CENPT, ZKSCAN1, TFRC, PIGV, ACACB, PPP1R11, YEATS4, HAT1, FAM161A, TMT1A, FLOT1, APPL2, LGALS3, ZNF133, PPM1M, KIAA0408, PRPS1,
HLA-DQB1, TMEM8B, CCDC138, CAT, RAB5A, ACTRT1, CEP55, FAM76A, PPP1R13L, IMPA2, SLC9D1, FANCG, BZW2, NSG1, KIAA2013, SETX, RFWD3, NCF1, DEDD2, RNASET2, UBE4A, AHSA1, KBTBD2, LPP, HSD17B7P2,
ZNF773, CEP295, CENPU, CFDP1, BLMH, RABGAP1L, RBBP7, SLC16A10, CLECL1, BAP1, EXOSC7, IFITM1, MEIS1, DSCC1, NUCB2, LSM10, RMND1, ANKRD40, OVCH1, TACC1, RPPH1, CCNB2, IGSF6, PHB1, TNFAIP1,
DLD, YARS2, PARP1, LMNB2, TMEM205, LIN9, RBM12B, ING2, MRPL34, ITGB3BP, OAZ2, NEFH, STAG3L3, UROS, RAD54L, DUSP28, RPS19, LY86, SBDS, GGCT, MAD2L1, TAF4B, SIN3B, GMPS, PSMB10,
KDM6B, MTHFR, DENND2D, RGS1, ACY3, TIMELESS, CDK2AP1, ZFP36L2, NFKB1, MSH2, EIF4EBP1, GNPTG, GTF2E2, PKMYT1, SHISA5, URM1, MAN2B1, BLM, TNPO3, CLIC1, ASB13, EFHD2, LTB, PLA2G2C, SLC2A5,
ZFYVE21, RPL28, UCHL5, ZBED3, TUBB7P, CDC42EP4, NUP107, NIBAN3, PDCD2L, GHRLOS, LIN7B, BCKDHA, MLST8, CRELD2, UBA2, ZNF395, EIF3D, KLHL6, PLOD1, ATL3, VEGFA, RIDA, DTD1, RFC2, VPREB1,
CEP152, KNTC1, PURB, ECHS1, NFIB, COPS7A, PLEK, SLC44A2, KIAA0753, TXNRD1, EMX2OS, SCARNA13, EIF3I, EMC4, ZBTB22, APBA3, SLC2A8, EIF4A2, PYM1, DIP2C, TRIB3, LOC388796, TMEM214, MLH1, FIGNL1,
FUCA1, CFAP251, NUFIP2, ARMCX5, LRPPRC, DNAJB9, RPA3, SRP14, CORO1B, PGGHG, KIF22, TPP1, ZNF442, ZNF561, ERI2, MASTL, TCP10L, ZNF532, WDR24, PCYOX1L, PRDM15, ST13, ZNF317, CMTM6, LSM5,
RAD21, TRIM25, DDIT4, CCDC12, SURF2, EXO1, KCNK12, CCDC127, CD247, SEC23B, GNL3L, TUBA1A, SARAF, FLJ42627, MFN2, TUBB3, TNS3, UBALD2, GMFB, CHAF1B, SHOC2, MIR620, TMED1, XBP1, H2AJ,
HERC2, GLIPR2, NCOA4, CD163L1, RAB11FIP3, SFMBT2, TRABD, MEF2B, THUMPD2, EMB, SLC25A37, TULP3, RRM2, EIF4G3, CCDC34, PPAN, MIR1277, WDR6, KCTD5, NFU1, SH3TC1, UCP2, LOC399815, PGK1, RAB10,
EBF1, NPEPL1, MBP, SNORA11D, NLRC4, MTIF3, CXCR4, GLRX3, LIME1, CKAP2, DHCR7, PIK3AP1, NUDCD2, RPS18, PCYT2, NRM, TXNDC15, CDC20, EXOSC5, SOX4, PI4K2B, ITPA, SIRT7, LPCAT1, FSD2,
NUDT7, GPS2, SLF1, RAD51AP1, ELOF1, ABHD8, TSSC4, SEC13, IFITM2, NDC80, COG7, MRPS24, MELK, MAP1LC3B, SPHK2, SGO1, SCO2, ACY1, NUDT16L1, PRIMPOL, TIPIN, SNORD73A, ZNF621, DUT, BRCA1,
CLN6, RABEPK, PIK3C3, UBLCP1, TRIM68, GOLGA8A, RLF, HOXA7, TUBB2B, HERPUD1, NUP62, LOC644936, SNORD12C, MTFR1, COMMD7, TSPAN3, SCG5, UHRF1, PDLIM1, TCF25, CHST15, EID3, PMM2, FOXO1, CENPQ,
SNAPC2, TMED3, KCNMB4, RNPEPL1, HIGD2A, PATE3, TATDN1, ZBTB33, DNAJA2, RCOR3, CHCHD1, YME1L1, ZNF593, TMEM120A, RNF25, SNORD54, CD70, TKT, PTS, RBM42, SLC17A9, CHD8, UQCRH, CNIH4, FNTB,
MFHAS1, NEMP1, LSM3, STK11, MBD6, LOC729082, RRP7BP, PAAF1, PYROXD1, CLOCK, SPDL1, USP7, GPD1L, NAXE, ZZEF1, METTL21A, ARHGAP45, RB1, ALPP, RGS16, RIMBP3B, ZNF518A, IGFBP6, SHROOM4, CIRSR,
HYAL3, KIF15, CHEK1, MRPL41, FGF11, RDH13, GTPBP8, ZIM2, RAB18, SOX21, ZBED5, CBLN3, MAST3, WDR82, SSU72, DLL1, POLQ, MICU2, GRB2, OTOL1, ZC3H7B, CWF19L1, CDK2AP2, GLT1D1, RPL27A
